# KIF3A

Organism: Homo sapiens
Source: Harmonizome dataset LINCS L1000 CMAP CRISPR Knockout Consensus Signatures
Set type: gene perturbation
Association: gene-gene associations by differential expression of gene A following perturbation of gene B
Measurement: gene expression by L1000 assay

kinesin family member 3A.  (NCBI Entrez Gene Database, 11127)

Increased expression (250):
SSBP2, XIC, MAP7, DNAJA3, DLK1, PTK2, CXCL12, CDH3, AUTS2, CD40, IGFBP2, KRT19, ARID4A, C7, PROM1, PEG3, MMP9, RHOBTB3, CLU, CRABP2, ZFP36L1, NES, AQP1, PDIA3, SPRY1,
TPM4, AMIGO2, ESR1, GNAS, RAD23B, HBB, PBX1, ITGAE, SLC39A8, CXCL9, GAS1, EIF5A, RAB21, ITM2A, FRZB, LITAF, ADH1B, ATP6V1D, GPX3, CHI3L1, LYZ, BMP4, NFATC3, METRN, P2RX5,
FOLR1, ANXA3, PDLIM3, COLEC11, GUCY1A1, PTGIS, CCDC47, NPR3, ABLIM1, CYB5R2, ARHGAP29, TXNIP, PEG10, IL13RA2, PPP1R3C, CPA3, BEX3, PLIN2, GAL, FHL1, ID4, DLST, KAZN, SLC7A5, BAX,
RNASE1, MSMO1, ADIRF, LEPR, RFTN1, CLIC2, PTGDS, TSPAN13, EFNB2, PRG2, CRIP2, BCL11A, DNAJC12, FBLN5, ADGRG6, TFAP2C, LAMC1, MB, CPB1, PDGFRA, CYP4B1, PRUNE2, ZNF329, SPRY2, SOCS2,
HIRA, EIF2S3, SOBP, FABP4, KRT5, ALDH7A1, TSPAN5, ZSCAN18, NPY, HHEX, CCL19, SIAH2, ISL1, CHIT1, LDOC1, COBLL1, ARMCX1, ANGPT1, SLC5A6, TRMT2B, PITX1, LGALS1, CLDN3, PRSS21, ST6GALNAC5,
CSF2RB, PDAP1, PRKD3, CRYAB, CBFA2T3, RASIP1, MGP, RBPMS, HBD, ZNF264, GPM6B, PLEKHM1, CDKN2C, THBS1, CAVIN1, BEX4, L1CAM, USP1, MCAM, SOX11, TCEAL9, BANK1, ITPR1, ABAT, CYP39A1,
MACROH2A1, SERPINE2, IARS2, TRAF5, SOX9, F3, PRKACB, AZGP1, TGFBI, LAMP5, NFASC, SMC1A, LUM, REEP1, IGFBP4, NIBAN1, PHLDA1, PDE8B, ARMCX2, SCGB2A1, RHOH, LMNB1, TPD52L1, HS2ST1, SRPRA,
NEBL, MEOX2, EPAS1, COL2A1, ADSS2, FABP7, ZBED2, CETN2, MAGT1, AK4, ACKR1, SLC10A3, SALL2, NDNF, HNRNPH3, PLPBP, AOX1, FCN3, C1orf54, CPE, PLA2G4A, MS4A1, BDH2, NR2F2, NFIB,
CHST15, UBE2D3, HELLS, PEX3, FCER1A, CRABP1, QPCT, SUSD4, ID3, SPINK2, SFRP1, CD52, DEK, PPID, AHSP, RND3, FZD7, GPM6A, ERG, DAAM1, HINT1, ADAMDEC1, ORC1, EXPH5, HSD17B6,
STOM, LAPTM4A, PTPN13, KANK2, MAT2B, SLC35E1, ASAP2, CARHSP1, ANP32A, SERBP1, NDUFB6, TNS1, HMGN1, QPRT, SDC2, SH3YL1, NAB1, PPL, GUSBP3, RLIG1, HOXC6, SEPTIN9, SCGB1D2, GRHL2, KLK5

Decreased expression (249):
RPS4Y1, CXCL8, SPINK1, PAK1, KDM5D, CX3CR1, PSMD4, EIF1AY, RRS1, IFIT1, STC1, HSPA1A, HSPA6, DSP, AKR1C3, PI3, AKR1C1, MX2, SATB2, OAS1, AKR1C2, MAFB, EGR1, POSTN, AMDHD2,
GPX2, CLNS1A, CCL20, AAMDC, ISG15, TFF3, FKBP11, CRISPLD2, SLC7A11, ASPN, TDRD7, GAB2, GOLM1, TOX3, IFIT3, LACTB2, LRP4, STEAP1, GLOD4, RAMP1, UCP2, CD55, AKR7A2, CIAO3, USP18,
H2BC12, ODC1, SNX13, MS4A6A, ITGAM, DDX3Y, ALG8, S100A7, TST, PARP12, INHBA, CDK5RAP3, SAMD9, MBOAT7, DST, SPRR2B, FGG, PFKP, FGB, TNFRSF10B, HIP1R, PITRM1, ARHGAP26, NCOA2, F2RL1,
S100A9, NADSYN1, LYST, MAGEA3, COL5A2, MUC5B, YBX3, MBD1, VCAN, EPS8, CEL, AZU1, NDUFV1, FNDC3B, SMAD2, PTN, NDUFS8, FZD5, IL1R2, ITPK1, CCN3, TUBB2A, CXCL5, TFF1, PGGHG,
DHRS9, MAD1L1, ADO, NDRG1, LRPAP1, PIR, RALB, F13A1, RSF1, PPME1, ME3, LIF, INSR, EFHD2, XAF1, MUC13, LOXL1, MAGEA1, SULF1, ASRGL1, HERC5, LGSN, SPOCK1, LRRC59, ARL14,
CCN2, UCHL1, POLDIP2, IFI35, CD180, CYP1B1, NAGK, TYMP, SAMHD1, GAA, AMPH, LRRC15, ASPH, ABHD4, SYNE3, DDX11, UBE2L6, BAG2, WDR7, ALPP, ELOVL5, KBTBD11, CREB3L1, CXCL2, IL15RA,
COL5A1, GBA1LP, CEBPB, FRS2, CDKN1A, S100A10, SPP1, MERTK, SPAG9, NSFL1C, RSAD2, GALNT10, SFRP4, HERC6, C1GALT1, CLEC11A, GLA, UPP1, MKRN1, PAEP, MED1, E2F2, ABCC3, OAS3, KLF2,
MMP11, NACC2, CSTB, MDK, CPD, ABHD3, LAMB3, TPP1, ELANE, RTP4, GCNT3, SPATA20, TAOK3, INHBB, GPR137B, TP53I3, NCOR2, IFI44, CSF3R, OLFML2B, ACACA, PMM1, ACOT7, SART1, FLOT1,
MAGEA12, STXBP6, PPARG, ACTA2, TLR2, LGALS9, TPTE, MUC4, HLA-DRB1, CD1D, PCSK5, ZEB2, SMCO4, STIMATE, UPK1B, SNF8, CCR2, GSS, LGALS4, SERPINB6, FBXW7, AIP, GPX4, PHF11, ALPG,
PIEZO2, AKR1B1, SERPINB2, CA10, CPPED1, CXXC1, SELPLG, GRB14, HDLBP, MPP1, PINK1, NR4A2, HSPH1, ALOX5AP, TIMM13, MAST4, SLC20A1, REG1A, CACNA2D3, TIPARP, IGHMBP2, TM4SF4, PLAUR, CYBC1

Link: https://ncbi.nlm.nih.gov/gene/11127
